Organism: Homo sapiens
Source: Enrichr library LINCS L1000 Chem Pert Consensus Sigs
Set type: genes differentially expressed after treatment with a drug or compound
Resource: https://maayanlab.cloud/sigcom-lincs/#/Download

Up-regulated or higher (250):
PDE4D, STK17A, IDO1, TRIB1, C3, IGFBP4, DUSP6, NES, MCUB, LUM, CD163, NRP1, NNMT, SNRPG, GIMAP6, CCNA2, PLA2G2A, RCAN2, ALDH1A3, CDK1, MGP, ID1, SLC12A2, PTGIS, TPSAB1,
NXT1, SYNM, MAD2L1, ETV1, PNP, DNMBP, SCRG1, CD14, TMEM176B, AQP1, DOCK4, CFH, KCNJ15, RRM2, MAP4K4, MT1G, CAVIN3, WWTR1, TMEM204, GPM6B, SERPINA1, IGFBP6, CCP110, PRRX1, UAP1,
ARHGDIB, EGR3, RUVBL1, EDNRA, EMP3, MSX1, HMGA2, MMP1, ADGRF5, ENTPD1, CXCL9, ZEB1, GALNT6, CD320, CLEC2B, PPA1, CTSK, LAP3, CKS1B, SRGN, C1QA, DCN, SLCO4A1, CTSC, SPRY4,
PSMD14, CD38, TJP2, FABP5, SPRY2, LGALS3BP, MMD, GRIA2, CCL2, FUT8, EGLN3, SOCS1, LPAR6, NFE2L3, DUSP4, PWP1, C3AR1, LPXN, SAP30, LRP8, TOR4A, CEACAM1, FPR1, NAMPT, KRT18,
PHC2, F2RL1, HK2, ALOX5AP, SPRED2, TMX1, LTF, CA12, CAMK2N1, DPEP1, S100A8, GSTO1, ACSL4, TNFSF10, LAMB1, THBD, PLIN2, PLPP3, ADIRF, TFF3, PTPRN2, RGS2, IER3, SPARCL1, ACSL5,
GPX2, FBLN1, EPHA2, SLC20A1, DDX10, MYH11, CDC25A, ADAM9, S100A4, SOX9, FGFR1, FERMT1, TLR4, C1QB, BMPR1A, LYVE1, NTRK2, TXNDC9, ISG20, PLAT, LYPLA1, ELK3, PLEK2, CXCL14, TMEM158,
CACYBP, ELOVL6, TPSB2, NAV3, LPAR1, NEDD9, GUCY1A1, TM4SF1, LXN, CDCP1, ANO1, ISLR, PUDP, PAK1IP1, PLAU, VWF, PHLDA1, AXL, LSM5, HOXB7, MALL, FAM3C, DTL, SMAD3, PODXL,
NT5E, GPRC5A, VSIG4, FRMD4B, UCK2, LAPTM5, RAPGEF5, EXOSC4, CD58, NAT1, UBE2C, CEP170, GFPT2, HNRNPL, TMEM100, SPHK1, AGTR1, TACSTD2, SOWAHC, FAM107A, CXCL1, THBS2, SPRY1, POLR3K, MT1H,
GEM, RGL1, SRPX2, NPY1R, GRK5, SLC39A8, IL1R1, SNRPB, MET, PMP22, ABCA8, SLIRP, CST7, P2RY14, ZNF586, DKK1, CASP10, RNASE1, DUSP5, ECM1, LIF, LMO2, PDGFRA, A2M, AMIGO2,
POSTN, CXCL8, F13A1, HBB, FOSL1, C1S, MTCL1, HBEGF, IL13RA2, TFPI, HIGD1A, CHST15, GIMAP4, FEZ1, HOXB6, PCOLCE2, AREG, APOL1, EVI2A, PLTP, SAMSN1, CD93, MFAP2, IL33, COL6A1

Down-regulated or lower (234):
ABHD4, AHCYL1, AHNAK, ALDH2, ALDH3B1, ALDH5A1, ALDH6A1, AMDHD2, AMT, ANXA9, APOA2, ARID5B, ASS1, ATF3, ATF4, ATP5MC2, BEX3, BLVRB, BRD2, BTG1, CALCOCO1, CAMLG, CAP2, CCNG1, CCNG2,
CCNL2, CDH2, CDK19, CDK5RAP3, CERS6, CES2, CHAC1, CITED2, CLIC3, CNPPD1, COMT, CPS1, CRABP2, CRAT, CRELD1, CRYAB, CSAD, CSTA, CTH, CTSA, CYP2E1, CYP4B1, CYP51A1, DAPK1, DEPTOR,
DHCR24, DHRS1, DMPK, DNAJB2, DSP, DUSP1, DVL3, ECHDC2, EEF2, EIF3F, EIF4B, ENGASE, EPHX2, ERP29, F8, FADS3, FAM117A, FAM50A, FBXO11, FDFT1, FGB, FGG, FLNA, FLRT3, FMO2,
FOXO3, FXR1, FZD2, GABBR1, GABRE, GADD45B, GANAB, GAS1, GAS6, GM2A, GOLGA8A, GOLGA8H, GPX4, GRN, GSDMB, GSTA1, GSTA4, HACD1, HACD3, HAUS4, HDAC5, HDAC6, HERC6, HIGD2A, HMG20B,
HMGCS1, HMOX1, HNRNPA1, HOXC6, HSD17B6, ID2, IDH2, IDI1, IL11RA, IL1RN, IMPA2, INPPL1, IRF9, IRS2, KBTBD11, KCNN2, KLHL24, KLK11, KLRF1, KRAS, KRT15, KRT16, LBH, LBP, LDOC1,
LEPR, LETMD1, LSS, LTA4H, MAN2C1, MEIS1, MICAL1, MICAL3, MINDY1, MPPED2, MSMO1, MST1, MXI1, MYBL1, MYCL, NBPF10, NEU1, NFATC3, NFE2, NNT, NPC2, NPIPA1, NR3C1, NSDHL, OGT,
OPTN, OXA1L, OXTR, PABPC4, PAN2, PBX3, PBXIP1, PCBP2, PCYOX1L, PDE4DIP, PDZK1, PDZK1IP1, PHB2, PHYH, PIEZO1, PILRB, PNRC1, POLG2, PON3, POR, PSG5, PXMP2, R3HDM2, RAB11FIP1, RAD52,
RASA4, RASGRP1, RFNG, RGS1, RPL10, RPL36, RRAGD, RSRP1, RTL8C, RYR1, SC5D, SEC11A, SELL, SERF2, SH3GLB2, SIDT2, SLC25A1, SLC25A6, SLC35D1, SLC35E2B, SNCA, SPATA20, SPG11, SPSB3, SREBF2,
STK26, STK38, STUB1, SULT1A1, SULT1C2, SYBU, TARDBP, TCEAL9, TENT5A, TM7SF2, TMEM134, TMEM187, TPD52L1, TPM2, TPP1, TSC22D3, TSPYL5, TTC17, TTC3, TUG1, TYK2, UBE2G2, UCHL1, VAMP1, VPS28,
VPS51, WT1, YBX3, YME1L1, YPEL5, ZNF117, ZNF83, ZNF91, ZSWIM8

Gene list: ALW-II-49-7
